Genes Down-Regulated In HD Markers In Human Caudate Nucleus (HG-U133A) E-AFMX-6
Homo sapiens, Enrichr library HDSigDB Human 2021

Study: E-AFMX-6
Set type: gene signatures collected for Huntington's disease research
Resource: https://www.hdinhd.org/

Genes (306):
ABHD12B, ABLIM2, ABRACL, ACSL6, ADAM23, ADCY1, ADCY5, ADRB1, AFF3, AGAP2, AGAP3, AKAP12, AKAP5, APBA1, ARGLU1, ARHGAP20, ARHGAP26, ARHGAP32, ARHGEF7, ARL6, ARPC5L, ARPP21, ASPHD2, ATP2B2, B3GALNT1,
B3GLCT, B3GNT2, B4GALT6, BAG4, BBS7, BCAT1, BCL11A, BCL11B, BEND6, BRWD1, C1QTNF4, CACNA1B, CACNA1E, CACNB4, CALN1, CAMK1D, CAMK2N1, CAMK4, CARNMT1, CCDC34, CCDC88C, CDC50A, CDH8, CELF4, CELF5,
CHRM1, CMPK2, CNKSR2, CNTNAP3, CNTNAP3B, CNTNAP3C, COX7B, CPLX1, CPLX2, CPNE4, CPNE5, CRACDL, CSMD1, CSRNP3, CTXN1, CYP4X1, DACH1, DACH2, DCC, DCLK1, DDX54, DGKE, DGKH, DGKI, DIO2,
DLX6, DOK6, DPP6, DTNBP1, EGR1, EIF5A2, ELMOD1, EPHA4, EPHA7, EPHB1, EPHX4, ERICH3, ETNK1, EXOSC6, FAR2, FAXC, FBXL16, FBXO16, FGF14, FLT4, FOXP1, FOXP2, FRAS1, FRMPD4, FYRD1,
GABRA1, GABRA4, GABRB2, GABRB3, GABRD, GDAP1, GLRB, GLT1D1, GNG7, GOLT1A, GPR137C, GPR155, GPR158, GPR85, GRIA2, GRIA3, GRIN2A, GSKIP, GUCY1A1, HACE1, HOMER1, HOOK1, HS3ST4, HS3ST5, HS6ST2,
HS6ST3, IGFBPL1, IL17RA, INPP4A, ITFG1, JAKMIP1, JCAD, JPH1, JPH3, JPH4, KCNA1, KCNIP2, KCNIP4, KCNMA1, KCNQ5, KCTD4, KIAA1549L, KIF5A, KIFC2, KLHL13, KLHL29, KRT222, KSR2, LHFPL3, LMBR1,
LNX1, LONRF2, LRATD1, LRRC4B, LRRC4C, LRRC7, LRRN1, LRRTM1, MACROD2, MAL2, MAP2, MAP4, MAP7D2, MARCHF4, MEG3, METTL9, MICU3, MKKS, MPC2, MPP7, MXRA7, MYO5A, MZT1, NBEA, NCEH1,
NCS1, NDRG3, NECAB1, NEDD4L, NEGR1, NETO1, NETO2, NEXMIF, NGEF, NRSN1, NRXN3, NXPH1, OCIAD2, OLA1, ONECUT2, OPRK1, OSBPL8, PACSIN1, PARM1, PCDH20, PCDH7, PCP4L1, PDE7B, PDP1, PGM2L1,
PHF20L1, PIANP, PITPNM3, PKIA, PLCXD2, PLEKHA6, PLPPR5, PLXNA4, PPARGC1B, PPP1R1A, PPP1R1B, PPP4R4, PRICKLE1, PRKAA2, PRKAG2, PRKCB, PRKCG, PRMT8, PRRT1, PTPN5, PWWP2B, RAB39B, RAB9B, RALGAPA2, RASD2,
RBFOX1, RBFOX3, RBM20, REPS2, RERG, RGS7BP, RGS8, RIMS1, RNF112, RNF150, ROBO2, RPS6KA6, RUNDC3B, SCAI, SCN2A, SCN2B, SCN4B, SCN8A, SEMA6B, SEZ6, SEZ6L2, SGIP1, SGTB, SH2D5, SH3RF2,
SHANK2, SLC25A23, SLC25A27, SLC2A13, SLC32A1, SLC35D3, SLC35F3, SLITRK4, SMOC2, SNRPN, SNURF, SORBS2, SORCS1, SOWAHA, SPHKAP, SSBP2, ST8SIA3, STRIP2, STXBP5L, SUB1, SUSD4, SVIP, SVOP, SYN2, SYNDIG1L,
SYNE1, SYNPR, SYT13, SYT4, SYTL5, TANC2, TDRD9, TENM2, TESPA1, TLNRD1, TMEM130, TMEM132B, TMEM196, TMEM200B, TRAPPC11, TRAPPC6B, TRERF1, TRNP1, TUSC3, UBE2QL1, UNC5A, UNC80, VAT1L, VPS13A, VSTM2A,
WIPF3, XKR4, YJEFN3, YPEL1, ZDHHC23, ZNF385B
